# CPC001 VCAP 6H-l-733,060 hydrochloride-10.0

Organism: Homo sapiens
Source: Enrichr library LINCS L1000 Chem Pert
Set type: genes differentially expressed after treatment with a drug or compound
Resource: https://clue.io/

Up-regulated or higher (26):
ACAA2 ARHGAP28 ATN1 BATF C6orf47 CA12 CA14 CACYBP CBFA2T2 CCL8 CHRDL1 CIAPIN1 CLPX CLTA COPZ1 CORO1A DLGAP1 DSG2 EDA ETS2 GNB5 MSH6 NAXD NOTCH1 NPRL3
NTRK2

Down-regulated or lower (3):
DHX29 ANK1 WASHC3
